Set: Torsemide-110 mg/kg in Corn Oil-Rat-Liver-5d
Species: Rattus norvegicus
Database: Enrichr library DrugMatrix
Set type: genes differentially expressed in rat or human cells and tissues after a compound
Resource: https://ntp.niehs.nih.gov/drugmatrix/

Up-regulated or higher (332):
Abcb10, Abcb6, Acadvl, Acsl4, Adap2, Adipor2, Adora3, Akap4, Alb, Alcam, Amfr, Ang, Apoa1, Apoa2, Apoc1, Araf, As3mt, Asgr2, Asic3, Atp2b1, Atp5mc3, Atp5mf, Atp6v1a, Atp6v1c1, Bach1,
Banf1, Bmpr2, Bola1, Bsg, C5h1orf50, C5l1, C9, Ca3, Capn15, Cblb, Cbll1, Ccdc86, Ccnt2, Cd47, Cdk19, Chst10, Churc1, Cib2, Cideb, Cisd2, Clcn1, Cldnd1, Clic2, Clp1, Cnot7,
Cops9, Copz1, Cox7b, Cpne3, Cpt1a, Creg1, Csde1, Ctsl, Cxxc5, Cyb5a, Cyp1b1, Cyp2a2, Cyp2c11, Cyp2c6, Cyp51, Daam1, Dapk1, Dcxr, Ddx24, Ddx6, Desi2, Dhrs1, Dlc1, Dnajb9, Dnajc15,
Dnajc3, Dusp2, Dyrk2, Echs1, Eef1b2, Egfr, Eif3a, Eif3g, Ephx2, Erlec1, Etf1, Etfb, Exosc4, F10, F5, Faap24, Fabp1, Fahd2a, Fam162a, Farsb, Fetub, Fgb, Fmo5, Foxa2, Foxa3,
Fuca1, Fyttd1, G6pc1, Gadd45gip1, Galnt2, Gatad2b, Gda, Gdf15, Ghdc, Gldc, Glod5, Glul, Gnmt, Gpr21, Grhpr, Gsta2, Gsta3, Haao, Hao2, Hccs, Hdac1, Hddc2, HIST1H4B, Hmga2, Hrk,
HSD3B, Hspa8, Ibsp, Icam1, Id2, Id4, Idi1, Ikzf5, Inhbe, Inmt, Ints13, Irf2bpl, Isca2, Isg20l1, Jade1, Jmjd1c, Kcna2, Kcnt1, Kdm5b, Klf9, Kmo, Kmt2b, Lamp1, Lamp2, Lamtor2,
Lias, Llph-ps1, Lman1, LOC679725, LOC682217, Lrig3, Lrp6, Maf, Mag, Man2a1, Map2k5, Map3k12, Mat1a, Mbl1, Med1, Mef2a, Mgat3, Mgst1, Mmp2, Mpp1, Mrpl16, Mrpl18, Mrpl41, Mrpl43, Mrpl45,
Mrps5, Msl2, Mtdh, Mxd4, Naxe, Ndufa5, Ndufb11, Ndufb7, Ndufb8, Ndufs2, Nf1, Nlgn2, Nptxr, Nr2f2, Nsa2, Nt5e, Oxr1, P2rx2, P2ry2, P4ha2, Pabir1, Pah, Paics, Palm2akap2, Papola,
Papss1, Park7, Pcmtd2, Pcsk7, Pcyt1a, Pdlim5, Pecr, Pemt, Pfkfb1, Pgap2, Pgap6, Pigu, Pklr, Plpp3, Pmvk, Pc, Polr2i, Popdc2, Ppp1ca, Ppp3ca, Ppp4r3a, Prelid1, Prkar2a, Prodh2, Prph,
Psen1, Psma4, Psma6, Psmb10, Psmb3, Psmb4, Psmb7, Psmc1, Psmd4, Psme1, Pth2r, Pts, Puf60, Pum1, Pxmp2, Pxmp4, Qki, Rabl6, Rai14, Rapsn, Rarres2, Rcor1, Rfx1, RGD1561181, RGD1563521,
RGD1565157, Rnase4, Rnaset2, Rnls, Rpl12, Rpl21, Rpl32, Rpl35a, Rpl39, Rpl6, Rpp14, Rpp25l, Rps10, Rps15, Rps17, Rps19, Rps20, Rps8, Rxrg, S100b, Sars1, Scn4a, Sds, Secisbp2l, Selenoi,
Sephs2, Sert1, Sertad2, Slc17a5, Slc25a21, Slc38a4, Slc40a1, Slc7a9, Smad5, Sod1, Sod2, Spop, Spp2, Sppl2a, Srrm2, Stat3, Stt3b, Sult1a1, SULT1C1, Sult1e1, Dst, Tacr1, Taldo1, Tgoln2, Timm13,
Timm8a1, Tmem176a, Tmem205, Tmem256, Tmem50a, Tnf, Tnpo3, Tob2, Top1, Tor1aip1, Tpsb2, Tpt1, Trrap, Tsc22d4, Txnip, Ube2b, Ube2g2, Ube2r2, Ubl3, Ubl4a, Uqcc2, Uqcrh, Utp3, Vps51, Wbp1l,
Wdfy1, Wdr12, Wdr37, Ybx1, Zdhhc20, Zfhx4, Zfp36l1

Down-regulated or lower (268):
Abcc2, Abcc6, Abhd14b, Acaa1b, Acadl, Acadm, Acads, Acly, Acox1, Acsl1, Acta2, Adh1c, Adi1, Adtrp, Ahcy, Aif1, Akr1c14, Akr1d1, Aldh3a2, Anapc5, Apcs, Apoa5, Apoe, Asgr1, Aspg,
Tat, Atp5f1a, Atp5f1d, Atp5mc1, Atp5mc2, Atp5pb, Azgp1, Bet1, C1qa, C1qbp, C1qc, C3, C4bpa, C4bpb, Cavin3, Cbs, Ccdc47, Ccl6, Cd63, Cd74, Cdo1, Cdv3l1, Cebpa, Cept1, Ces1c,
Cfi, Cldn3, Cmpk1, Coa5, Comt, Copa, Copb2, Cox5a, Cp, Cpb2, Cpq, Crot, Csad, Csrp1, Cth, Ctsc, Cxcl12, Cycs, Cyp1a2, Cyp2c22, Cyp2e1, Cyp2f4, Cyp3a18, Cyp3a23-3a1, Cyp4f6,
Dgat2, Dhtkd1, Dio1, Dmgdh, Uox, Dpyd, Dstn, Dusp3, Ebp, Eci3, Ehhadh, Ei24, Ephx1, Ethe1, Fabp7, Fads1, Fads2, Fah, Fasn, Fbp1, Fbxw5, Fcna, Fmo3, Ftcd, Fth1,
Furin, Gamt, Gckr, Gclc, Gdi2, Gjb1, Gls2, Gnpnat1, Gstm1, Hacd2, Hadh, Hadhb, Herpud1, Hmgn1, Hp, Hprt1, Hrg, Hsd17b2, Hsd17b6, Hsd3b7, Hspa5, Hspb8, Hspe1, Igfbp3, Il1rap,
Insig2, Isoc2b, Itih3, Itih4, Kdelr2, Khk, Pnp, Kynu, Lcat, Ldha, Ldhal1, LOC120101643, LOC498277, Lrp1, Mal2, Maob, Mpc1, Mpnd, Mpst, Mrfap1, Mrps23, Msmo1, Mst1, Mtch2, Myh9,
Nap1l4, Napa, Ndfip1, Ndufb10, Ndufs7, Ninj1, Nit2, Nnt, Npm1, Nr1i2, Nrep, Nsdhl, Osgin1, P4hb, Pbld1, Pccb, Pck1, Pdia3, Pdia4, Pgk1, Pgrmc1, Pgrmc2, Pigr, Plbd2, Plg,
Plrg1, Pon1, Pon2, Ppa1, Ppp2r1b, Prdx1, Prdx4, Psma1, Pttg1ip, Rack1, Rad23b, Raly, Reep6, Reln, Retsat, RGD1565889, Rida, Rnf10, Rpl10, Rpl10a, Rps6, Rpsa, Scarb1, Sccpdh, Sdcbp,
Sdf2l1, Sdhd, Sec11a, Sec22b, Selenbp1, Selenof, Selenop, Selenow, Serp1, Serpina11, Serpina3c, Serpina3m, Serpina3n, Serpind1, Serping1, Sigmar1, Slc22a18, Slc25a10, Slc25a3, Slc27a2, Slc2a2, Slc37a4, Slc38a3, Slc6a13, Slco1a1,
Slco2b1, Smim14, Smim7, Snw1, Snx3, Sparc, Srd5a1, Srsf5, Stap2, Sub1, Suclg1, Sult2a1, Sypl1, Tbce, Tcp1, Tfrc, Tm4sf4, Tmbim6, Tmed2, Tmed9, Tmem14c, Tmem150a, Tmem97, Tollip, Tprg1l,
Tram1, Trir, Tsc22d1, Tsku, Tspan12, Txndc12, Txndc15, Ubqln1, Ugp2, Ugt2b15, Upb1, Uqcrc2, Urah, Uso1, Vdac2, Vkorc1, Vtn, Wbp2
